ARAF knockdown 96h A375
Homo sapiens, Enrichr library L1000 Kinase and GPCR Perturbations

Set type: genes differentially expressed after knockdown, knockout, mutation or overexpression of the named gene
Resource: https://clue.io/

Up-regulated or higher (300):
ACAP2, ADCY10, ADCY9, ADPGK, ADRA1A, AFAP1, AGAP2, AKIRIN2-AS1, AMELX, ANKRD36BP2, AP4E1, APC2, AQR, ARHGEF4, ARMH3, ASCL2, ASIC3, ASIP, ATF5, ATP10B, ATP8B3, ATXN7L1, B3GALT5, BAG5, BNIP3,
BPESC1, BTF3P11, BTRC, C19orf73, C1orf159, C2CD2L, C5AR2, CA5B, CACNA1G, CAPN1, CATR1, CCT8L2, CDH20, CDKL5, CDY1, CEP135, CEP164, CHD2, CHRNA4, CHRNB3, CHRNB4, CILK1, CLDN14, CLEC4M, CLTCL1,
CMA1, CMKLR2, COL19A1, COLEC10, CPLANE1, CRHR2, CRYBG2, CSF2, CTAGE11P, CYP2C19, DCAF4, DDR1-DT, DELEC1, DENND2D, DHX34, DIAPH2-AS1, DOP1A, DOT1L, DPYSL4, DRD3, DVL3, ELK4, ELL, ERC2-IT1, F2RL2,
FAM186A, FAM204A, FASLG, FBXO4, FBXO42, FBXW10B, FBXW4P1, FCGR1A, FETUB, FLJ11292, FLJ13224, FOXB1, FSCN2, GALR2, GARNL3, GCKR, GCM2, GCNT4, GDNF, GOLGA6A, GP5, GPATCH2L, GPR32, GPR37L1, GPR68,
GPR85, GPT, GREB1, GRIA4, GRIP1, GRTP1, GSC2, H2AC16, H2BC3, H3-4, HCRT, HCRTR1, HES2, HIF1AN, HOXD12, HRH4, HS3ST3B1, IDUA, IFNA2, IGF2BP2, IKBKB, IL17A, IL18R1, IL1B, IQSEC3,
IRGC, ITIH4, KATNBL1, KCNJ10, KDM4C, KDM5B, KIAA0087, KIAA1654, KIR2DL1, KIR3DS1, KISS1, KLRC4, KRT84, LBX1, LCAT, LCOR, LILRB5, LINC00652, LINC01587, LINC03124, LOC100130354, LOC100287590, LOC100507164, LOC1720, LOC220077,
LOC57399, LPAL2, MAB21L4, MAGEB3, MAGEC3, MAPK4, MAU2, MC3R, MC5R, MCF2L2, MCOLN1, MECP2, MGAT4B, MLLT1, MROH9, MTCL2, MYH13, MYO15B, MYO7B, NCLN, NDUFAF7, NEU2, NEUROG3, NFKB2, NIPAL3,
NOP14-AS1, NPBWR2, NPFF, NPHP4, NPVF, NPY4R, NR2E3, NR5A1, OLIG2, OMP, OPN1SW, OR2F2, OR3A2, OR7E24, PAX8, PCDH11X, PCDHGA11, PCDHGC3, PCNX1, PDCD6, PDE12, PHF8, PKD1L1-AS1, PKD2L2, PLA2R1,
PLCB3, POLR2A, POU4F3, PPIAL4A, PRCC, PRDM9, PROZ, PRY, PSG11, PTH, PVT1, RAB7A, RAB9BP1, RAD21L1, RAP1GAP, RELA, RFPL1, RPS20, RPS2P45, RRAGA, RUNX1, S100A6, S1PR5, SCARB1, SCN10A,
SCN11A, SCN9A, SCNN1D, SCRT1, SEC14L4, SEMA7A, SENP5, SH3TC2, SLC12A3, SLC25A4, SLC26A1, SLC9A2, SMG6, SMG7-AS1, SMIM2, SOX1, SP3P, SPACA1, SPAM1, SPATA31F2P, SQSTM1, SRP14, STAMBPL1, TAS2R8, TAS2R9,
TCL6, TECTA, TEX12, TEX41, TGFA, THPO, TIGD6, TLL1, TLX2, TNFRSF25, TNFRSF4, TNP2, TNXB, TP53AIP1, TRBV10-2, TRIM10, TRIM15, TRIM3, TRIM52, TRMT44, TRMT9B, TRPC2, TRPM1, TSKS, TSPAN2,
TTC22, TTTY2, UBE2O, UNC5C, UNKL, URB1, VHL, VN1R1, VPS50, WDR55, WNT6, WRNIP1, WTAP, XCR1, YIPF1, ZBTB48, ZBTB7A, ZNF174, ZNF205-AS1, ZNF688, ZNF695, ZNF764, ZNF80, ZPR1P1, ZXDB

Down-regulated or lower (300):
DSCC1, RHO, PIK3R3, KIAA0586, ZNF280B, PHF24, LPGAT1, TOMM22, PHC3, PMF1, KCNC4, ATAD3A, RDH8, DCAKD, ONECUT1, MCM3, ACVR1B, TBL1Y, NUP188, SPR, SLC66A3, CDC25C, CNTNAP2, PUF60, SLC49A3,
FSTL4, ATAD5, CHN1, TSPAN6, GNL3LP1, CDKL2, ADAM30, THOC5, LIMK1, CHAF1B, KHDRBS2, MUC3A, RFC1, UBOX5, NAA15, INCENP, TEX13B, BOK, TIMELESS, KPLCE, CFAP74, ABCC8, LOC100130331, RPL41, PAPPA2,
PRKCG, UQCR10, SMC4, ARHGAP26, ST8SIA2, AURKA, MYBPC3, SOX2, GINS2, GPR63, ADAM20, VWA7, CCDC30, TBR1, FLT4, TTK, CENPM, DCTD, PRAMEF11, LIMD1, CAMK2A, GDF5, CBL, LRAT, AMELY,
EPRS1, CPS1-IT1, DPF1, AAAS, HHLA1, RORC, RPL23A, RPS12, TAS2R4, KRT9, PPP5C, LOC284244, LILRA5, MKRN3, SPAG5, RFC2, MTMR3, RPS18, NEU3, MAP3K13, CCDC9, DRAP1, RTEL1, AARSD1, ZNF391,
SOCS7, GRM2, CENPA, CHIA, CLDN11, IKZF2, TOP2A, SLC25A40, POLR2I, PTPN11, ADAMTSL4, SUZ12, IRS4, RXFP3, KCNC2, DPH5, HJURP, FH, CFAP410, DDO, XRCC6, ST7, PCNA, RPL32, EEF1A1,
ARHGEF15, LSM14B, PIN1P1, FARS2, ANAPC15, NIPSNAP1, HRH2, STUB1, TNS4, RAB35, RECQL4, HDAC6, GRM8, LOC81691, ZFR2, TAF1, TMCO1, RPS23, GTF2A2, AKAP5, NOL12, RABL6, PCDHA5, LOC100505870, ST6GALNAC2,
USP14, ZNF208, CASZ1, IFT38, RSPH6A, CCNA2, SP1, ACOT9, GPR31, ABI2, RPL23AP53, GJA8, INSRR, TCERG1, PDS5A, ARSF, EPO, CCKAR, GOSR1, ST8SIA3, TUBA3C, MYL7, PDLIM7, BLVRA, IL21,
EIF4EBP1, ZKSCAN3, ZNF613, RPL13P5, SIGLEC5, MTNR1B, NOS1, CRTAP, ABCG4, HAUS5, NFKBIB, TUB, PARP2, WDR62, FAM76A, KLK14, MRPL20, LOC79999, C14orf93, NECAB2, CCIN, HEATR6, RAB30, PPARD, BUB1,
DHDDS, PRKAG2, TNNI3K, RGSL1, GUCA1B, PLEKHH3, DKFZP434A062, SSX2IP, IL18BP, IFT56, CRX, UCP3, MEPE, MOS, U2AF2, SNU13, MSI1, CNGB3, RPS10, MGAT5, NRL, PIMREG, CYLC1, RPS4X, PES1,
BLMH, OR12D2, MTERF1, GTSE1, GEMIN2, ESPN, KANSL3, PRDM14, PTGER3, DGCR5, RPL7A, PARP1, BIRC5, PKD2L1, TADA2A, DMAC2L, HDGFL3, LLGL1, GNRH2, LOC440792, PITX3, ATP5PO, CRBN, IQCK, GSN-AS1,
ORC3, ZBP1, DAG1, RPS29, DCAF15, NT5M, SUV39H2, FNDC8, L2HGDH, ARL6IP4, EGOT, OPRL1, DLGAP5, KIFC1, ZIC4, EWSR1, ITGAE, ATP5MC2, INKA2, ARL1, DTNB, NCAPH2, DHX58, RHEB, MSH6,
HTT, CCNB1, CENPO, NCAPH, ANKS1B, POU3F3, RPLP0, KCNAB3, ZC3H3, NEK2, CINP, AVP, HAAO, MLLT10, KALRN, PBX2, RPS15, LOC79015, KIF2C, CHD4, KIF20A, INO80D, PRDM5, MYL10, HTR4
